# Elimusertib hydrochloride_NCI-H661

Organism: Homo sapiens
Source: Harmonizome dataset Tahoe Therapeutics Tahoe 100M Perturbation Atlas
Set type: drug perturbation
Association: gene-drug perturbation associations by differential expression of gene following drug perturbation
Measurement: gene expression by RNA-seq

Elimusertib hydrochloride perturbation in NCI-H661 cell line (Tahoe Therapeutics)

Increased expression (100):
- COL11A1 (collagen type XI alpha 1 chain)
- NTM (neurotrimin)
- PARD3B (par-3 family cell polarity regulator beta)
- COL5A2 (collagen type V alpha 2 chain)
- DDIT4 (DNA damage inducible transcript 4)
- COL3A1 (collagen type III alpha 1 chain)
- DOCK5 (dedicator of cytokinesis 5)
- LPIN2 (lipin 2)
- APLP2 (amyloid beta precursor like protein 2)
- CTNNA2 (catenin alpha 2)
- HNRNPA1 (heterogeneous nuclear ribonucleoprotein A1)
- HSP90B1 (heat shock protein 90 beta family member 1)
- VIM (vimentin)
- FOXG1 (forkhead box G1)
- LDHA (lactate dehydrogenase A)
- UACA (uveal autoantigen with coiled-coil domains and ankyrin repeats)
- DSCAM (DS cell adhesion molecule)
- KCTD16 (potassium channel tetramerization domain containing 16)
- HNRNPR (heterogeneous nuclear ribonucleoprotein R)
- SLC2A3 (solute carrier family 2 member 3)
- BRD2 (bromodomain containing 2)
- P4HA1 (prolyl 4-hydroxylase subunit alpha 1)
- IRF2BP2 (interferon regulatory factor 2 binding protein 2)
- CALR (calreticulin)
- PCDH18 (protocadherin 18)
- GBE1 (1,4-alpha-glucan branching enzyme 1)
- NCOR2 (nuclear receptor corepressor 2)
- MACF1 (microtubule actin crosslinking factor 1)
- TSC22D2 (TSC22 domain family member 2)
- SFTPA2 (surfactant protein A2)
- GARRE1 (granule associated Rac and RHOG effector 1)
- KDM3A (lysine demethylase 3A)
- SPTAN1 (spectrin alpha, non-erythrocytic 1)
- AFAP1 (actin filament associated protein 1)
- HIVEP2 (HIVEP zinc finger 2)
- PCLO (piccolo presynaptic cytomatrix protein)
- JUN (Jun proto-oncogene, AP-1 transcription factor subunit)
- NXN (nucleoredoxin)
- CECR2 (CECR2 histone acetyl-lysine reader)
- LMO7 (LIM domain 7)
- AARS1 (alanyl-tRNA synthetase 1)
- PBX3 (PBX homeobox 3)
- UBR3 (ubiquitin protein ligase E3 component n-recognin 3)
- ERBIN (erbb2 interacting protein)
- EIF1 (eukaryotic translation initiation factor 1)
- OS9 (OS9 endoplasmic reticulum lectin)
- CITED2 (Cbp/p300 interacting transactivator with ED-rich tail 2)
- FDFT1 (farnesyl-diphosphate farnesyltransferase 1)
- ATXN2 (ataxin 2)
- KLHL24 (kelch like family member 24)
- RSF1 (remodeling and spacing factor 1)
- ARRDC3 (arrestin domain containing 3)
- PPP1R15A (protein phosphatase 1 regulatory subunit 15A)
- MRPS6 (mitochondrial ribosomal protein S6)
- GPC4 (glypican 4)
- BAIAP2L1 (BAR/IMD domain containing adaptor protein 2 like 1)
- TBL1X (transducin beta like 1 X-linked)
- UPP1 (uridine phosphorylase 1)
- MYH9 (myosin heavy chain 9)
- RCOR1 (REST corepressor 1)
- NR6A1 (nuclear receptor subfamily 6 group A member 1)
- OAZ1 (ornithine decarboxylase antizyme 1)
- CEP350 (centrosomal protein 350)
- ERO1A (endoplasmic reticulum oxidoreductase 1 alpha)
- MYO10 (myosin X)
- ANO6 (anoctamin 6)
- GADD45B (growth arrest and DNA damage inducible beta)
- SUPT6H (SPT6 homolog, histone chaperone and transcription elongation factor)
- ADM (adrenomedullin)
- EGFR (epidermal growth factor receptor)
- CRIM1 (cysteine rich transmembrane BMP regulator 1)
- PCDH7 (protocadherin 7)
- GSK3B (glycogen synthase kinase 3 beta)
- NFIA (nuclear factor I A)
- FAT1 (FAT atypical cadherin 1)
- IGF2BP2 (insulin like growth factor 2 mRNA binding protein 2)
- PPL (periplakin)
- VEGFA (vascular endothelial growth factor A)
- FGF13 (fibroblast growth factor 13)
- WWC2 (WW and C2 domain containing 2)
- RICTOR (RPTOR independent companion of MTOR complex 2)
- PIK3R3 (phosphoinositide-3-kinase regulatory subunit 3)
- ACIN1 (apoptotic chromatin condensation inducer 1)
- KDM2A (lysine demethylase 2A)
- USP7 (ubiquitin specific peptidase 7)
- BBX (BBX high mobility group box domain containing)
- TSPAN12 (tetraspanin 12)
- NCOA2 (nuclear receptor coactivator 2)
- NUFIP2 (nuclear FMR1 interacting protein 2)
- ACAP2 (ArfGAP with coiled-coil, ankyrin repeat and PH domains 2)
- SMAD6 (SMAD family member 6)
- RNASEH2A (ribonuclease H2 subunit A)
- PNRC1 (proline rich nuclear receptor coactivator 1)
- USP34 (ubiquitin specific peptidase 34)
- NCOA1 (nuclear receptor coactivator 1)
- HYOU1 (hypoxia up-regulated 1)
- PRKRIP1 (PRKR interacting protein 1)
- KMT2A (lysine methyltransferase 2A)
- AKAP13 (A-kinase anchoring protein 13)
- SEMA3E (semaphorin 3E)

Decreased expression (100):
- IMMP2L (inner mitochondrial membrane peptidase subunit 2)
- TOP2A (DNA topoisomerase II alpha)
- PEG10 (paternally expressed 10)
- MKI67 (marker of proliferation Ki-67)
- TMSB10 (thymosin beta 10)
- ARL6IP1 (ARL6 interacting reticulophagy regulator 1)
- CENPF (centromere protein F)
- PTMA (prothymosin alpha)
- TRPS1 (transcriptional repressor GATA binding 1)
- ZNF292 (zinc finger protein 292)
- RBMS3 (RNA binding motif single stranded interacting protein 3)
- TENM2 (teneurin transmembrane protein 2)
- CDH6 (cadherin 6)
- NUCKS1 (nuclear casein kinase and cyclin dependent kinase substrate 1)
- PRKDC (protein kinase, DNA-activated, catalytic subunit)
- RPS12 (ribosomal protein S12)
- SEMA3A (semaphorin 3A)
- CENPE (centromere protein E)
- EMP1 (epithelial membrane protein 1)
- HNRNPA2B1 (heterogeneous nuclear ribonucleoprotein A2/B1)
- HSPD1 (heat shock protein family D (Hsp60) member 1)
- ADGRL2 (adhesion G protein-coupled receptor L2)
- PGAP1 (post-GPI attachment to proteins inositol deacylase 1)
- ARHGAP15 (Rho GTPase activating protein 15)
- BACH2 (BACH transcriptional regulator 2)
- HNRNPU (heterogeneous nuclear ribonucleoprotein U)
- MRPS30 (mitochondrial ribosomal protein S30)
- RASAL2 (RAS protein activator like 2)
- SYT1 (synaptotagmin 1)
- GPC3 (glypican 3)
- SLC38A2 (solute carrier family 38 member 2)
- ADAM9 (ADAM metallopeptidase domain 9)
- GULP1 (GULP PTB domain containing engulfment adaptor 1)
- PFN1 (profilin 1)
- TPX2 (TPX2 microtubule nucleation factor)
- PDE4D (phosphodiesterase 4D)
- LHFPL6 (LHFPL tetraspan subfamily member 6)
- PHIP (PHIP subunit of CUL4-Ring ligase complex)
- TEX11 (testis expressed 11)
- RPL37A (ribosomal protein L37a)
- MATR3 (matrin 3)
- MARCKS (myristoylated alanine rich protein kinase C substrate)
- G2E3 (G2/M-phase specific E3 ubiquitin protein ligase)
- TRIO (trio Rho guanine nucleotide exchange factor)
- ROBO1 (roundabout guidance receptor 1)
- KPNB1 (karyopherin subunit beta 1)
- RALGAPA1 (Ral GTPase activating protein catalytic subunit alpha 1)
- PNISR (PNN interacting serine and arginine rich protein)
- SLC25A5 (solute carrier family 25 member 5)
- ITGAV (integrin subunit alpha V)
- CDC73 (cell division cycle 73)
- DEK (DEK proto-oncogene)
- CAVIN1 (caveolae associated protein 1)
- RBM39 (RNA binding motif protein 39)
- GNAS (GNAS complex locus)
- POTEF (POTE ankyrin domain family member F)
- RAB3GAP1 (RAB3 GTPase activating protein catalytic subunit 1)
- FAM168B (family with sequence similarity 168 member B)
- PSMA6 (proteasome 20S subunit alpha 6)
- ADGRL3 (adhesion G protein-coupled receptor L3)
- HCN1 (hyperpolarization activated cyclic nucleotide gated potassium channel 1)
- HSPA5 (heat shock protein family A (Hsp70) member 5)
- MARCHF6 (membrane associated ring-CH-type finger 6)
- SRP54 (signal recognition particle 54)
- SPAG9 (sperm associated antigen 9)
- ANKRD33B (ankyrin repeat domain 33B)
- ASH1L (ASH1 like histone lysine methyltransferase)
- RPL35A (ribosomal protein L35a)
- LYST (lysosomal trafficking regulator)
- WDR43 (WD repeat domain 43)
- FAM171B (family with sequence similarity 171 member B)
- CDC27 (cell division cycle 27)
- KIF4A (kinesin family member 4A)
- PA2G4 (proliferation-associated 2G4)
- RPS24 (ribosomal protein S24)
- NCKAP1 (NCK associated protein 1)
- TPT1 (tumor protein, translationally-controlled 1)
- ZFAND3 (zinc finger AN1-type containing 3)
- NOP58 (NOP58 ribonucleoprotein)
- CPA6 (carboxypeptidase A6)
- SGO2 (shugoshin 2)
- ANKRD11 (ankyrin repeat domain 11)
- QKI (QKI, KH domain containing RNA binding)
- RPS16 (ribosomal protein S16)
- FIGN (fidgetin, microtubule severing factor)
- FBXO11 (F-box protein 11)
- METAP2 (methionyl aminopeptidase 2)
- RPL31 (ribosomal protein L31)
- RAD21 (RAD21 cohesin complex component)
- FUBP1 (far upstream element binding protein 1)
- ACTG1 (actin gamma 1)
- RAD51B (RAD51 paralog B)
- KHDRBS1 (KH RNA binding domain containing, signal transduction associated 1)
- DNAH14 (dynein axonemal heavy chain 14)
- CCT5 (chaperonin containing TCP1 subunit 5)
- AHNAK (AHNAK nucleoprotein)
- CAP1 (cyclase associated actin cytoskeleton regulatory protein 1)
- RHEB (Ras homolog, mTORC1 binding)
- FXR1 (FMR1 autosomal homolog 1)
- ABI2 (abl interactor 2)
